Organism: Mus musculus (genes given as human orthologs)
Source: Harmonizome dataset RummaGEO Gene Perturbation Signatures
Set type: gene perturbation
Association: gene-gene perturbation associations by differential expression of genes across RNA-seq samples from NCBI GEO
Measurement: gene expression by RNA-seq

Decreased expression (948):
PSPH, NOL9, FANCA, SLC25A10, HCK, TNNI3K, YRDC, TMCC3, ZBTB39, KLF13, EVA1A, EIF4G1, CDCA5, PSMB4, THEM6, EIF6, RNF126, KHSRP, PRMT2IP, MAP6, CEP55, EPOP, PSMG3, OR52D1, POLR3H,
MID1IP1, JPT2, DLGAP5, AHCY, ADRM1, AEBP1, RANBP1, ZEB2, FSTL3, WNT4, PCNA, TATDN2, INO80E, NSD2, GJB3, GOT1, PDGFRB, GADD45GIP1, TIMP1, CRIM1, CSNK1E, AXL, CSTF1, ETFA, ATP5F1A,
MAP2K3, ENC1, KIF2C, TUBB, ERCC6L, GRWD1, CPSF4, PTPRZ1, MOGS, UVRAG, NGF, TIAM2, SLC7A3, YAP1, NSUN2, YBX1, MCM10, TUBB4B, PLOD3, MED9, PEX5, DCBLD1, CDC25A, SRPK1, SYDE2,
TPM3, CAPN2, TTC9C, EPB41, FRMD4A, CHSY3, SRC, BCL7A, PSMD13, PPP1R12C, PSMD3, KIF20B, TEDC1, HEATR1, SRF, FCF1, ITGA5, DNA2, PRKG2, GJD3, SRXN1, JPH2, GPATCH4, NCBP1, PPM1G,
NOC2L, RPA1, GNG11, PRC1, NSMCE4A, PCBP1, FEZ2, SRSF1, VPS37B, CCDC85C, POLR1A, MCM3, TG, FYN, KCTD20, MARK2, WDR5, MKI67, NIN, POR, DNAJB6, NRP2, KNOP1, FGD3, WDR74,
G3BP1, FILIP1L, HMGB3, ESD, TPX2, GLRX5, MRPS6, INTS11, SLC2A1, DOK1, H2AC25, CISD1, SLC1A6, TMEM120A, ATP1A1, CDCA7, SNX11, SNRPA1, PACSIN2, PLPP1, BRI3BP, BCAT1, UBQLN1, BASP1, FAM107B,
TRABD, DLST, CHST11, TUBB6, JCAD, TTC7A, CIAO2B, CDC34, SF3B3, ORC1, PHF23, MYG1, GSTCD, NME6, DUSP8, SRM, TAGLN2, ARPC5, SRP9, TMEM97, NRF1, SH2B3, GMNN, LAS1L, PTPMT1,
TEAD4, TGFB1, SLC20A1, TLNRD1, CTBP2, TXNRD1, SAC3D1, COL15A1, AACS, CPLX2, MSTO1, RUVBL2, DDX23, FKBP4, MAZ, BOP1, WDR3, HTR1B, ITGA6, LARP1B, MDH2, KIFC3, SLC61A1, PTPN11, ZNF697,
RAB35, UBE2C, PSMA5, DUSP5, MLLT1, BCL11B, KLHL25, TOMM5, SLC6A8, APOE, PXDN, TNFRSF11A, PTPA, FARP1, FTSJ3, HMGA1, ACTL6A, KCTD15, RAB3IP, PDE4A, SLTM, TMEM11, LFNG, LURAP1L, CCNB1,
EHD1, AARS1, MGAT2, PHGDH, PELP1, TPM1, NIPAL4, CAVIN1, KCNF1, DYRK2, NIFK, FSCN1, HSPA5, HNRNPL, TMPO, EXOSC5, EMC6, POLE4, NPTXR, ZMYND19, PLK1, TMEM123, CDCA2, ACTG2, GADD45G,
MCM4, RCC2, ADAM19, VARS1, SSRP1, EIF4A1, TOMM40, PUM3, FHL3, CTH, AHCYL2, LEF1, TDG, HDGF, NUP62, EIF4H, SLC7A5, SERBP1, KLRG2, TEX30, FKBP10, SNX30, HSD17B12, SLC45A3, KLHDC8A,
EFTUD2, HYOU1, CORO1C, B3GNT2, METAP2, PACS2, SCARB1, CDC42EP1, ATIC, PPP1R14B, MYH9, FCRL2, ANP32B, KIF20A, GRK2, FARSA, MMP17, WDHD1, UBAC1, EEF1G, CA8, LARS2, PSMA6, POLG, SMU1,
WDR46, S1PR2, TLN1, SHMT2, GREM2, MFGE8, LOXL1, MPHOSPH10, SLC7A6OS, NCAPG2, WWC2, WDR43, PLAUR, PRPF4, MCM6, HOXB9, SUPT16H, TCERG1, BPNT1, FLT1, DPYSL3, TRPV2, CBX2, NUP107, ARHGDIB,
UBE2I, SMARCA4, MSN, EMG1, ZC3H15, PGF, RNF168, SLC7A11, PWP2, FBXL14, CLDN12, PAWR, LARP1, LASP1, HMMR, NFATC1, PTBP1, UMPS, TSLIG3B, POP1, DDB1, C6orf132, ORC6, WWC1, RAD51,
MELK, DDX46, SFMBT1, PEX14, MSL1, SLC29A1, FKBP1A, XTBD1, GATAD2A, DLX2, EFHD2, OLFM2, PWP1, SUV39H1, TXNL1, PLEKHG3, CDYL2, RHOB, SKP2, LMOD1, NEK2, NOA1, KIAA0930, PCSK5, ACTN1,
CENPE, PALS2, CSRNP2, SLC6A6, APEX1, CTNNA1, SDAD1, SARS1, CNBP, CAD, ADRA2A, NOP16, TSPAN4, PRMT1, MYBBP1A, NDUFS7, DBH, EIF3H, PIEZO1, AK6, NKAIN1, ID3, ILF2, AP2A1, SLC31A1,
PANK1, USP5, PTK7, NOP2, TEC, ACTA2, CYC1, FOSL1, MED8, KIF23, RNPEP, MEX3D, MCAM, ACSL5, SMAD6, ADA, ETV4, LYAR, DUSP10, LMX1A, VCP, B4GALT5, FBLN2, RIN3, TP53,
COX5A, EIF3B, PRMT5, RBBP7, CHAF1B, BDH1, PHB2, CDH2, SAE1, AURKB, CCNF, MFSD1, SLC25A33, RNF19B, CCNK, TRMT61A, RIF1, TBC1D9, DGKD, ADSS2, SLC25A37, ERBB2, TAF5L, MFHAS1, PHB1,
RANBP3, GEMIN5, EBNA1BP2, HBEGF, FASTKD4, H2AX, TRIM47, ANP32E, TRMT44, SMURF1, H2AZ1, RIC8A, NEDD4L, SYDE1, SKA2, GARRE1, UNC5B, SRSF9, TGFB3, FHOD1, ITPKC, MSRA, PCOLCE2, FHDC1, TUBA1C,
MRTO4, ATE1, PPP1R13L, CCNE1, RPL18A, HSPA9, MRI1, NUP50, PRKAR2A, ELOF1, PPAT, NSL1, PSEN1, RRP9, BICD2, ESPL1, CCT7, GAS2L1, CDIPT, CRISPLD2, CPOX, GART, SIPA1L2, HMGA2, EIF3I,
ZPR1, STK4, CNN3, SNX8, PHF10, ADAMTS12, MAD2L1, PIEZO2, BRD2, PPP2CB, ABCB10, KLHL21, TCEAL8, DUSP9, GALNT2, ETV6, NDE1, MCM5, HNRNPAB, PIM3, HNRNPF, RRS1, MYC, PSMA7, AFG2B,
EIF3A, AURKA, NADK, TARS1, CDC45, NANOS1, INTS15, RBM19, TKT, PLCXD2, WRNIP1, ZNF664, SNX7, FGFR1, EEF2, FADS3, GET4, KLHL2, ZNF280B, EPB41L3, NOL10, NFYA, KIF4A, KNL1, CCT5,
EML1, PIF1, LMNB1, GPR161, DYNLL1, MAP7D1, GTF2F2, MAPK14, ATAD2, PITPNM2, NUP205, POLR1B, BIRC5, PRKAG2, ASF1B, EXT1, CS, RNF41, CDCA8, YWHAH, AP2S1, BIN2, WNT11, AK2, EVL,
U2AF2, C1orf52, HGH1, SMCR8, GAREM2, TMEM192, CLUH, TXN, KIF11, CCT3, EHMT1, LIG1, RAPGEF1, MAFG, ETS1, BAZ1A, GORASP2, BOK, TUBA1B, SLC6A17, ANKRD50, CNOT9, CLSPN, UBASH3B, RNF157,
MTHFD1L, AIMP2, LRRC4C, P4HB, MAPKAPK2, PTPN21, POLDIP3, APRT, SLC18A1, KAT2A, PDLIM7, SLC35E4, VGF, AMOTL2, STIP1, LRRC61, LRRK1, GINS1, MYCL, RRM1, STEAP1, CAMSAP1, TGFB2, YARS1, SEMA7A,
LPCAT1, MGLL, SLC4A1, PDIA5, RMP64, UTP4, LIMS2, DBN1, FOXM1, NDST1, HSP90AB1, E2F4, SMYD5, SHROOM4, NOL6, C2CD2L, TNK2, CAVIN4, PSMC4, RPS6KA4, FAM168B, TMEFF1, ILK, UBE2V1, HNRNPU,
CCM2, TMEM164, RNPS1, RCC1, SNU13, NOLC1, DDX21, DUSP4, ZNF622, LDLR, HNRNPD, EIF1AX, ANXA5, RBM3, TPST2, AUP1, LBR, PFAS, GNB1, RAMP3, ABT1, MRPS10, TRA2B, VAC14, PSAT1,
TNRC18, CEP83, KPNB1, CCDC22, SLBP, MAP4K4, CCDC86, CKS1B, BAG1, MAP3K11, F2R, TOB2, GJB2, RPL7L1, CPSF2, RRP12, TRIM27, NOP9, SINHCAF, UNG, CRACD, MEX3B, SYMPK, FBXO46, IFRD2,
CSNK2B, BZW2, URB2, YIF1B, HK2, NACC1, FUBP1, ABCB6, DNMT1, LRRC59, ADRA1B, GNL3, ADGRE1, DNAJB12, NOP14, PA2G4, PRMT7, SF3B4, SKA3, PHLDA1, ALDH1A3, PPP5C, INAFM2, WDR81, MICALL1,
RPP30, UBE2J2, AKAP12, TBL3, DUT, RPN1, DNAJA3, NCDN, NOTCH1, ARHGAP11A, HNRNPA0, CCT2, IDH3A, CCT8, HSPD1, ABCF1, LUC7L, CDC20, USP10, NCS1, TMEM109, SET, EMP2, TYSND1, MICOS10,
AKT1, DCAF13, DZIP1L, UBQLN4, AJUBA, SV2C, PSMD2, MYBL2, CDSN, FLNB, CCN4, BCAR1, NCAPD2, PARL, TRIM59, NOP56, TWIST2, CDK9, NOL12, MTHFD2, IER5, NOG, ARF6, DENR, JPT1,
C18orf54, GNA12, DNAJC2, TCF20, PKP1, SRSF7, CHST2, CDK1, CKAP4, ARHGDIA, TALDO1, RAB5IF, PLXNC1, NLN, GSR, NUAK1, GPNMB, MSANTD3, GOT2, DDX27, KLF10, MACROH2A1, C1QBP, CHSY1, UTP18,
MTRF1L, PITPNA, EIF2B2, NCLN, RRM2, FOXS1, TUBG1, DDX39A, UQCRC1, SND1, PHC2, GRK6, RELL1, ARL4C, RCC1L, FMNL3, MEGF10, LIMK2, ARF1, WARS1, PRKAR2B, YBX3, MOB3A, ZNRF3, APP,
CARS1, RACK1, LRP8, TOPORS, DKC1, BYSL, LTBP3, TMEM132A, ARHGAP10, KPNA2, KAT14, ZDHHC16, RPA2, DNPH1, RANGAP1, TAF6L, URB1, PRELID1, DNAJB11, IRF2BPL, DHX37, GEMIN6, FERMT2, NUBP2, NASP,
POLR2H, CDV3, NCAPH, SLA, SPNS1, SUV39H2, NARS1, TOP2A, APEX2, RBM17, UBE2Z, ARHGAP19, IQGAP2, EIF4A3, HEYL, RHOG, U2AF1, BRI3, PHF5A, GINS2, EXO1, IQGAP3, RNF44, SLC35C1, CAPZB,
FAM222B, KAZALD1, FXR2, SMC1A, IL11, IGF2BP2, CCT6A, CSRP2, KCNAB1, NUCLEOLIN, LSM14B, SMAD7, IARS1, ADAM12, BLOC1S4, PCLAF, ADGRL1, ODC1, KHDRBS3, IGF2BP1, JAG1, KCNE2, APCDD1, HNRNPLL, PKP2,
LRATD2, SLC52A2, SNTA1, KIF22, PRIM2, RRP8, CTDP1, POLE, PTPRN, CHD7, SNRPD2, JUN, SSR4, PLK4, NIBAN2, SEC61A1, ESYT1, HOXC11, NOP58, NUP85, GOLIM4, COL5A3, MTMR14, HSPB1, DBF4,
VPS18, SAP30BP, TRIP13, PPME1, TLN2, CTNNBIP1, MCM2, ANAPC11, TACC3, COA7, PREP, MAFF, ADGRE5, LRRFIP1, FURIN, UBE2M, MAST2, ETAA1, MAMLD1, RECQL4, SMTN, RHOJ, RASSF6

Set: GSE179880_2_v_5_e2f4_mouse
tead1 nt mrna strain c57bl/6 / skin fibroblast knockdown control vs e2f4 sh1 mrna strain c57bl/6 / skin fibroblast knockdown shrna (RummaGEO, )
Study: GSE179880
Link: https://rummageo.com/term-search?q=GSE179880
